Set: CPC009 HA1E 6H-BRD-K63326650-10.0
Species: Homo sapiens
Database: Enrichr library LINCS L1000 Chem Pert
Set type: genes differentially expressed after treatment with a drug or compound
Resource: https://clue.io/

Up-regulated or higher (50):
- ACTL7A (actin like 7A)
- ADCY9 (adenylate cyclase 9)
- AGRN (agrin)
- ANKRA2 (ankyrin repeat family A member 2)
- ARAP2 (ArfGAP with RhoGAP domain, ankyrin repeat and PH domain 2)
- ARHGAP26 (Rho GTPase activating protein 26)
- ATP6V0A1 (ATPase H+ transporting V0 subunit a1)
- BNC2 (basonuclin zinc finger protein 2)
- BNIP3 (BCL2 interacting protein 3)
- CAPRIN1 (cell cycle associated protein 1)
- CHD3 (chromodomain helicase DNA binding protein 3)
- CHRNG (cholinergic receptor nicotinic gamma subunit)
- CNOT3 (CCR4-NOT transcription complex subunit 3)
- CNOT8 (CCR4-NOT transcription complex subunit 8)
- CTBS (chitobiase)
- DSP (desmoplakin)
- ELK4 (ETS transcription factor ELK4)
- FBXO9 (F-box protein 9)
- GAPDH (glyceraldehyde-3-phosphate dehydrogenase)
- GPR22 (G protein-coupled receptor 22)
- IDUA (alpha-L-iduronidase)
- IFI44L (interferon induced protein 44 like)
- IFNA14 (interferon alpha 14)
- IFNAR1 (interferon alpha and beta receptor subunit 1)
- IL12A (interleukin 12A)
- IPO7 (importin 7)
- ITGA2 (integrin subunit alpha 2)
- ITSN2 (intersectin 2)
- LHFPL6 (LHFPL tetraspan subfamily member 6)
- MYO10 (myosin X)
- NOC2L (NOC2 like nucleolar associated transcriptional repressor)
- NPRL3 (NPR3 like, GATOR1 complex subunit)
- NR4A2 (nuclear receptor subfamily 4 group A member 2)
- NRIP3 (nuclear receptor interacting protein 3)
- POLD4 (DNA polymerase delta 4, accessory subunit)
- POU3F2 (POU class 3 homeobox 2)
- PSG3 (pregnancy specific beta-1-glycoprotein 3)
- PTK2B (protein tyrosine kinase 2 beta)
- PTMA (prothymosin alpha)
- RPAP1 (RNA polymerase II associated protein 1)
- SMYD3 (SET and MYND domain containing 3)
- SOS2 (SOS Ras/Rho guanine nucleotide exchange factor 2)
- SPDL1 (spindle apparatus coiled-coil protein 1)
- SYNGR3 (synaptogyrin 3)
- TBC1D1 (TBC1 domain family member 1)
- TJAP1 (tight junction associated protein 1)
- WASHC3 (WASH complex subunit 3)
- YRDC (yrdC N6-threonylcarbamoyltransferase domain containing)
- ZSWIM1 (zinc finger SWIM-type containing 1)
- ZWINT (ZW10 interacting kinetochore protein)

Down-regulated or lower (25):
ABHD5, ANGPT2, ARL3, ASIC2, ATP5PO, CALM1, CCND2, CLCA2, CPS1, CREBBP, CREBZF, DHRS12, DUSP3, FOXJ3, FPGS, GREM2, GRTP1, MAPKAPK2, MYBL2, POLE2, SLC1A4, SNHG20, SQOR, TNFRSF4, ZNF862
